# Chloroform-600 mg/kg in Water-Rat-Liver-3d

Organism: Rattus norvegicus
Source: Enrichr library DrugMatrix
Set type: genes differentially expressed in rat or human cells and tissues after a compound
Resource: https://ntp.niehs.nih.gov/drugmatrix/

Up-regulated or higher (307):
Nme2 Cox5a Kcnj14 Gc Rpl6 Timm10 Nae1 Plrg1 Kcna2 Hspe1 Dusp2 Naxd Ptcd3 Pmvk Slc38a2 Cbs Hadhb Apoa2 Serpina3n Apoa1 Slc48a1 Ube2e2 Canx Nqo1 Polg2
Gsta2 Hibadh Ftcd Hsd3b7 Tbce G6pc1 Micos10 Sult2b1 Gpnmb Bola3 Cops9 Atp5mc3 Acox1 Rbis Nedd8 Txn1 Pgrmc1 Ubqln1 Tram1 Ankrd13c Rufy3 Acsl4 Cyp3a23-3a1 Cnot10 Mrps25
Fkbp11 Rbp1 Tat Rpl10 Rps6 Hadh Ehhadh Tfam Cmpk1 Dnajc15 Ephx1 Cyp2c6 Ccs Enc1 Cd14 Mrpl28 Akr1c14 CES5 Cops4 Sod1 Mcrip2 Cpq Hnrnpk Prps1 Fads1
Sds Abat Btg2 Mrps23 Slc22a1 Mrps5 Rps11 Gstm1 Gsta3 Atp1b1 Shmt2 Selenop Ptgr1 Ttn Glyatl2 Acy1 Tfrc Dram2 Mgat1 Tmem141 Acsl1 Msrb1 Ndufb10 Erlin1 Pold4 Nlgn2
Ugt2b15 Cnpy3 Hebp1 Apcs Gldc Lamtor4 Acaa1b Pbld1 Rpl10a Ciao2a Adh7 Azgp1 Hprt1 Akr7a3 Rbm8a Lamtor2 Mrps14 Sdf4 Ppp1cb Tm4sf4 RGD1564906 Vmp1 Acaa2 Ctnnbl1 Copa
Creg1 Rab11a Mbl1 RT1-Da Vps51 Rcl1 C18h18orf32 Cpt2 Mgmt Timm13 Ndufv2 Lage3 P4hb Suclg1 Orm1 Pck1 Rpl12 Hexa Kdm5b Rexo2 Nubp1 Tm9sf2 Mrps12 Pgk1 Gars1
Cth Atp5f1d Rpl23 Timm8a1 Dohh Egln1 Babam2 Chkb Sik1 Abcb6 H1f0 Mif UGT1A6 Ubl3 Cdc50a Lamp1 Tprg1l Mrps16 Sccpdh Btbd1 Rnase4 Clu Chchd3 Dnpep Bkgd
Cd74 Npc2 Psma5 Unc5a Samm50 Gstt3 Parl Cavin3 Cox14 Adora3 Tsc22d3 Mrpl50 Mpnd Fads2 Yipf1 Cdh17 Cyp2c22 Gstp1 Ndufa5 Rab5if Eif5 Cmbl Kansl1l Mrpl16 Gda
Kmo Zfp260 Rnf5 Tmed2 Arf5 Fgf9 Gtf2h5 Rps19 Tbca Ndufb5 Comt Cyp3a18 Cpne8 Chmp5 Insig2 Mgst1 Pop5 Gnai3 Tmt1a S100a16 Psma4 Nudt4 Pfdn1 Havcr1 Npm1
Cpt1a Abcc2 HSD3B Slc25a25 Grpel1 Ugdh Chst10 Rrp7a Copb2 Hsd17b6 Psme1 Ldhal1 Mfn2 Ces1e Pecr S100a4 Fbxw5 Smim7 Slc4a2 Tyrobp Tmem256 Pabir1 Sult1e1 Cfi Tmem14c
Mrps33 A2m Acsm2 Selenbp1 Galnt11 Hspb8 Depp1 Psma1 Txndc15 Sdhb Selenof Mccc1 Adtrp Pnrc1 Psmc4 Nfe2l2 Serpina11 Ahcy Usp5 Upb1 Decr1 Rnaset2 Nupr1 Serpina10 Mrpl14
Adi1 Pgrmc2 Timm23 Smco4 Mal2 Adh1c Cox7a2l Apoa5 Gls2 Snrnp25 Psmd3 Ugp2 Psmb10 Tmem205 Zfp36l1 Mrpl15 Acadm Bet1 Vdac2 Mrto4 Mrps7 Dcxr Nsun2 Tsen34 Btf3
Mfsd2a Rpsa Bola1 Plpp3 Dpys Commd6

Down-regulated or lower (293):
Aadac, Aadat, Abcb11, Abcc6, Acad8, Acadl, Acly, Acp3, Acta2, Adora1, Adss2, Agt, Akr1a1, Alad, Alas2, Alb, Aldh3a2, Aldh6a1, Amacr, Amfr, Anapc5, Ang, Aox1, Ap2m1, Aph1a,
Apoe, Arcn1, Arg1, Asgr1, Asgr2, Atp5f1c, Atp5mc1, Atp5mc2, Atp5po, Atp6ap2, Avpr1a, Baat, Bach1, Bri3, Bsg, Btbd2, C17h6orf62-ps1, C1qa, C1qb, C1qbp, C1s, C2, C3, C4bpb, C5l1,
C9, Ca3, Ca5a, Calm2, Cd302, Cdc42, Cdh1, Cdk1, Cdo1, Cela1, Cept1, Ces1c, Cideb, Cisd1, Col18a1, Col4a1, Cp, Cpn1, Crym, Csad, Ctdsp1, Cxcl12, Cxxc5, Cyb5a, Cyp1a2,
Cyp2c11, Cyp2e1, Cyp7a1, Ddc, Dek, Dgat2, Dhrs1, Dhrs3, Dio1, Dynll1, Ebp, Ece1, Echdc1, Eci3, Egfr, Eif2s1, Eif2s2, Eln, Emc3, Enpep, Enpp2, Erp29, F10, Fabp1, Fabp7,
Farsb, Fasn, Fbxo9, Fcf1, Fcgrt, Fcna, Fetub, Fgb, Fmo1, Fth1, G0s2, Gamt, Gdf15, Gjb1, Gk, Glmp, Glul, Gng2, Gnmt, Gspt1, Gys2, Haao, Hacl1, Hmga2, Hmgcr,
Hmgcs1, Hmgn1, Hp, Hrg, Hsd17b2, Hspa8, Hspb3, Ibsp, Id3, Il4r, Isca2, Itih3, Itih4, Itpa, Jade1, Kansl2, Kdelr2, Klc4, Pnp, Kynu, Lamp2, Lcat, Ldha, Lipc, LOC120101643,
LOC679725, Lrp1, Lrpprc, Manf, Maob, Map2k5, Masp1, Mat1a, Mdh2, Mpc1, Mpp1, Mpst, Mrfap1, Msl2, Msmo1, Mtarc1, Mtarc2, Ndel1, Ndufa3, Ndufb11, Ndufb8, Nedd4, Nherf1, Nipsnap1, Nme3,
Nnt, Nrep, Nsdhl, Numb, Osbp, Osgin1, Otc, Papss2, Pdia3, Peli1, Pemt, Pex19, Pfkfb1, Pgam1, Pgap6, Pigr, Pklr, Plau, Plekhf1, Plg, Polr2i, Pon1, Popdc2, Ppp3r1, Prdx1,
Prelid1, Prkd3, Proc, Prodh2, Prph, Psma2, Psmb4, Psmc2, Psme2, Psmg1, Pts, Pttg1ip, Pyroxd2, Rab29, Rarres2, Rdh11, Reln, RGD1565157, RGD1565889, Rheb, Rida, Rnf10, Rnf19a, Rpl18, Rpl29,
Rpl32, Rpl35a, Rpl39, Rps15, Rps17, Rps20, Rps3a, Sar1b, Sc5d, Scp2, Sdc2, Secisbp2l, Selenoi, Serpina3c, Serpina3m, Serpind1, Serping1, Sert1, Slc10a1, Slc16a1, Slc19a2, Slc22a18, Slc25a20, Slc37a4, Slc38a3,
Slc39a4, Slc66a2, Smad5, Smpd1, Sparc, Spp2, Sptbn1, Srd5a1, Srrm2, Stac3, Stat2, Stmn1, Stt3b, Sult1a1, SULT1C1, Sult2a1, Swi5, Tmed9, Tmem126a, Tmem176a, Tmem50a, Tnfrsf9, Tns1, Tob2, Tpt1,
Trappc1, Trim28, Tsc22d1, Tst, Txndc12, Ufsp2, Uqcc2, Uqcrc2, Uqcrh, Urah, Urod, Use1, Vegfa, Vtn, Wbp1l, Wbp2, Wdr11, Xylb
